# CPC020 PC3 6H-BRD-K41775742-10.0

Organism: Homo sapiens
Source: Enrichr library LINCS L1000 Chem Pert
Set type: genes differentially expressed after treatment with a drug or compound
Resource: https://clue.io/

Up-regulated or higher (17):
ADH5 AOX1 ATF1 CCL5 DNPH1 DPM2 EHMT1 GNB5 H4C4 HNRNPH2 HNRNPH3 IL27RA LRPAP1 NAXD NOS3 NOTCH1 PTK2B

Down-regulated or lower (8):
- ANKRA2 (ankyrin repeat family A member 2)
- CLTB (clathrin light chain B)
- COPS8 (COP9 signalosome subunit 8)
- DKFZP434A062 (uncharacterized LOC26102)
- GJB3 (gap junction protein beta 3)
- MAMLD1 (mastermind like domain containing 1)
- NR4A3 (nuclear receptor subfamily 4 group A member 3)
- TES (testin LIM domain protein)
